Acetazolamide-250 mg/kg in Corn Oil-Rat-Liver-5d
Rattus norvegicus, Enrichr library DrugMatrix

Set type: genes differentially expressed in rat or human cells and tissues after a compound
Resource: https://ntp.niehs.nih.gov/drugmatrix/

Up-regulated or higher (295):
Washc3, C2, Ammecr1l, Psme2, Spp2, Ndufb5, Acox1, Ces1e, Ubl3, Nupr1, Itih4, Mdfic, Pfdn5, Thada, Rpl18, Cdh1, Chka, LOC120101643, As3mt, Cyp2c11, Chchd3, Apoa2, Selenof, Usp33, Mal2,
Hnrnpk, Cyp2e1, Gstm1, Gsta3, Optn, Vegfa, Rnf139, Mxd4, Rpl23, Serpina3c, Timm8a1, LOC685548, St3gal6, Fetub, Pawr, Nudt4, Txnip, Pacc1, Immt, Glul, Pcca, Lamtor2, Rbbp7, Cyp2c22, Atp5po, Rps8,
Psma6, Itpa, Tmem183a, Pgrmc1, Cisd1, Gc, Ugdh, Nrep, Adh4, C1galt1c1, Uqcrc2, Yipf4, Clpx, Rida, Socs2, Arf4, Bzw1, S100b, Icam1, Sec11a, Rbm25l1, Ces1c, Fndc3a, Lamp2, Cyp2a2,
Ndufb7, Rpp14, Eif2s2, Cth, Cyp2c6, Tmed9, Stradb, Ndufa5, Dpyd, Dusp7, Ei24, Zfand6, Cdv3l1, Cyp51, Chpt1, Glyatl2, Retreg1, Tsku, Tpt1, SULT1C1, Kdelr2, Cd302, Apoa5, Zfp36l1, Akr1d1,
Auh, Slc40a1, Rps19, Ugp2, HSD3B, Fabp7, Gsta2, Snrpel1, Rad23b, Itih3, Cp, Ebpl, Stt3b, Tgoln2, Aadac, Acsl4, Cdc42, Hnrnpf, Osbpl9, Fbxo7, Txn1, Msmo1, Pfdn2, Ltap1, Pon2,
Enpep, Asgr1, Sod2, Inmt, Havcr1, Pemt, Atp5f1a, RGD1563521, Tle1, Hsd17b6, Luc7l2, G3bp2, Sub1, Psmd6, Ivns1abp, Ndufv2, Mdh2, Fem1b, Akr1c14, Adi1, LOC120102456, Sc5d, Sult2a1, Ybx3, Smim14,
Aasdhppt, Nfib, C4bpb, Nit2, Ubqln1, Avpr1a, Esd, Hprt1, Hmgn1, Swi5, Erlin1, Gstt3, Fh, Hif1a, Cdh17, Cyp1a2, Snrnp25, Ndufs2, Hibadh, F10, Mrfap1, C1s, Ccl6, Alb, Pcbp1,
Pgcka1, Nlrp6, Apcs, Pck1, Rps20, Adtrp, Upb1, Rab5if, Hnrnpm, Sod1, Klf4, Rpl6, Fth1, Aldh6a1, Tmed2, Dram2, Fmo5, Rbp1, Ftcd, Mbl1, Psma4, Sult1e1, Cycs, Ang, Rcbtb2,
Dstn, Marchf6, Uqcrh, Vtn, Ctsc, Ankrd13c, Cept1, Timm23, Sult1a1, Tmed7, Ndufb11, Tmem11, Churc1, Herpud1, Rbis, Gnpnat1, Plau, Erlec1, Vdac3, Mrpl43, Cltc, Aadat, Lypla2, Cd14, Csde1,
Atp5pb, Hspa8, Npm1, Tnfaip1, Cdo1, Comt, Aldh3a2, Rfk, Slco1a1, C17h6orf62-ps1, Xylb, Nme2, Rpsa, HIAT1, Mtss1, Fmo3, Serpina10, Rnaset2, Atp5mf, Ipo7, Hmgcs1, Rapgef4, Pdia3, Fabp1, Lipc,
Agxt2, Cfi, Proc, Insig2, Hacd2, Cdc50a, Tcp1, Ndfip1, Acsm2, Fam162a, Wbp1l, Dynll1, Cideb, Cyp7a1, Il1rap, Tm9sf2, Slc10a1, Cd63, Irf2bpl, Rnf128, Xirp1, Decr1, Il33, Pkdcc, Pdia5,
Tm4sf4, Ube2r2, Nnt, Dnaja2, Gclm, Qki, Fbxo9, Dusp11, Rnase4, Hspe1, Zfx, Mrpl27, Hsbp1, Mrps7, Arl8b, Hp, Orm1, Gdi2, Idi1

Down-regulated or lower (305):
Pon1, Ptcd3, Btf3, Serpina3m, Dnajc3, Tmem256, Azgp1, Emc3, Ahcy, Faap24, Tmem205, Clu, P4hb, Stat2, Stmp1, Clpp, Ehhadh, Nptxr, C9, Psmb3, Dnpep, Mag, Qprt, Polr2i, Rps3a,
Psmb7, Mmp2, Mrpl15, Apoc1, Smad5, Mcee, Mpp1, Pxmp4, Msrb1, Tln2, Lrp1, Txndc15, Dgat2, Ppif, Fads1, Ctdsp1, Asgr2, A2m, Ldha, Ctsh, Mgat4b, Rps6, Prodh2, Copa, Pmvk,
Eif3g, Pts, Cox5a, Pigr, Scarb1, Dio1, Apoa1, Lage3, Sdf2l1, Gjb1, Serpina3n, Cyb5a, Nr1h3, Sypl1, Myh9, Atp5mc3, Selenop, Rnf10, Fasn, Dus1l, Trappc1, Mif, Prg2, C13h1orf115, Oas1k,
Rarres2, Rab11a, Adipor2, Prph, Slpi, Gadd45a, Btg2, Acaa1b, Med1, Mrps33, Cpn1, Fads2, Slc22a7, Slco2b1, Vkorc1, Glod5, Isca2, Chst10, Kdelr1, Tubb4b, C18h18orf32, CES5, Naxd, Mgat3, Sigmar1,
Fkbp11, Slc37a4, Lman1, Pabir1, Ca3, Hrg, Rps15, Pyroxd2, Rpl12, Iah1, Tat, Popdc2, Lamtor1, Gamt, Katnbl1, Pold4, Plg, Vps51, Prdx2, Dnase1l3, Sdhb, UGT1A6, Perp, Hpn, Khk,
Mrpl16, Sae1, Puf60, Wdr83os, Mvk, Tmem223, Serping1, Canx, Acadm, Akr1a1, Snw1, Dhrs1, Cxcl1, Fcna, Cope, Cxcl12, Copb2, Abcb11, Mogs, Urah, Selenbp1, Tnfsf12, Stac3, G6pc1, Sparc,
Baat, Serp1, Notch2, S100a9, Ibsp, Acadl, LOC100125365, Gmppa, Arap1, Cyp3a18, Pgls, Masp2, G0s2, Papss1, Anxa1, Furin, Mlycd, Tmem53, Hspa5, C1qa, Psmc4, Mrps5, Rpl39, Atp5f1d, Tuba1b,
Tsc22d1, Dusp2, Nlgn2, Pgk1, Shmt2, Kynu, Cox7b, Plbd2, Fbxw5, Psmb10, Map2k5, Sptbn1, Sars1, Phb2, Hsd17b2, Mtarc1, Hadhb, Haao, Ephx2, Abcc6, Mrps35, Sumo3, Samm50, Tst, Cyp4f6,
RGD1565157, Psmd13, Fam120a, Ldhal1, Inhbe, Kmt2b, Hmga2, Gcgr, Phlda3, Csad, Capn15, Scn4a, Stmn1, Asic3, Psma5, Alas2, Atf3, Rab17, Ube2l6, Cavin3, Cisd3, Acat1, Mrps23, Hal, Pfdn1,
Tacr1, Oaf, Mrps14, Acaa2, Rps10, Fbp1, Eef2, Slc19a2, Hacl1, Kcna2, Oxa1l, Bsg, Csrp1, Dhrs3, Ndufa3, Copz1, Slc25a25, Acsl1, Serpini2, Mrpl17, Ltbp4, Ethe1, Dpys, Ddc, Pgap6,
Rrp7a, Pecr, Rexo2, Retsat, Pah, Atp5mc2, Anpep, Acy1, Adh1c, Atp5mc1, Naxe, Mgst1, Banf1, Pnp, Eif2s1, Adora3, Ndufb8, Ghdc, Rpl10, Cpb2, Dapk1, Tor1a, Acadvl, Manf, Ndufaf8,
Pklr, Tln1, Cldn3, Napa, Srsf11, Sds, Slc27a2, Slc66a2, Ppp4r3a, Eef1b2, Rpl32, Usp3, RGD1561181, Cbs, Slc25a10, Apoe, Abi1, Rpl10a, Uso1, Slc22a18, Vdac2, Tmem14c, Erp29, Sert1, Rps11,
Prelid1, Acads, Rps17, Acox2, Pccb
